Screen: Cell-essential genes in HSC-3
Species: Homo sapiens
Database: BioGRID ORCS
Description: To identify gene hits at an FDR < 0.05, ORCS estimated FDRs for the CERES Avana dataset using customized gold-standard positive and negative sets of genes. The custom positive set included genes essential in at least 90% of cell lines in both the CERES Avana dataset (PMID:29083409) and the 10 lines included in Bertomeu et al. (PMID:29038160). The custom negative set included genes essential in zero cell lines from one of the two datasets and in <=10% of the other dataset.
Cells: HSC-3 (Oral Squamous Cell Carcinoma Cell Line)
Setup: Timecourse, 21 Days
Phenotype: cell proliferation
Library: Avana (CRISPRn, knockout, Cas9)
Format: Pool, negative selection
Genes scored: 17670
Analysis: CERES
Hit criterion: Score.2 (FDR) < 0.05
Study: Meyers RM (2017), PMID 29083409

Hits (1479):
RAN, PSMD7, SARS1, TXNL4A, BUB3, DPAGT1, KIF11, POLR2L, RRM2, HAUS1, POLR2J, MED30, RNPC3, DONSON, PCNA, TBC1D3C, PSMB3, EEF2, SNRNP200, CDC5L, GINS2, SNRPB, POLR2I, RPL37, NEDD1,
KPNB1, MMS22L, PSMB6, MYC, SBDS, CDCA8, PSMA3, SRSF2, CDC20, SPC24, RNGTT, FAU, CDC45, ESPL1, PLK1, RPS20, RPA2, CDC27, WDR82, SNRPA1, CENPW, NCAPG, NUS1, CDK1, ATP6V0C,
POLR3A, CHAF1B, PAFAH1B1, TBCC, SF3A1, DBR1, RPL4, EMC3, LSM2, CHEK1, VPS25, RPAIN, POLR3B, ANKLE2, CCT4, ANAPC4, PSMD14, TBC1D3H, PFDN2, MASTL, WEE1, RPL12, RPL11, DYNLRB1, SUPT5H,
RPL23, AARS1, ATP6V1B2, BUD31, CDC123, VHL, COPB1, INTS3, GSPT1, ETF1, RPL9, CDK7, SF3B4, PCF11, RRM1, SFPQ, TUBGCP2, FARSB, EIF2S1, RACK1, TOP2A, PSMB4, CCT3, COPG1, SRP14,
TRAPPC8, CNIH4, GEMIN5, SRSF7, DNAJC17, ZMAT2, SS18L2, SYS1, NCBP2, HSPE1, SNRPD1, SF3B3, ZNHIT2, WDR43, PRPF8, ATP1A1, CHMP6, PRPF38B, RPS11, PRELID1, POLR1C, SF3B5, DUT, SNRPE, SNRPF,
PTPN23, RPS13, PSMA6, HSPA5, RBM25, GINS1, SUPT6H, HNRNPK, PSMA1, SLC39A7, KIF18A, PSMA7, CCNA2, ST20-MTHFS, RUVBL1, SAP30BP, DDB1, RPA1, NUP43, BUB1B, COPS6, SRSF3, CIAO3, USP5, POLD3,
POLR2C, TAF6, SNRPD2, PSMA5, TIMELESS, NUP205, MED11, CDC16, POLR3K, PHF5A, ATP6V0B, SEC61A1, HNRNPM, EIF5, MTBP, ZPR1, RPAP1, GPN3, MIS18A, RPL3, RPS29, NARS1, NACA, TRMT112, TCP1,
INTS4, UBL5, GPN1, WDR7, MCM7, SF3B1, SNRNP25, U2AF2, PRPF31, ELOB, SMU1, SMC4, POLR2D, GARS1, BCL2L1, KARS1, PUF60, DHX15, XAB2, POLR2A, INTS9, PRPF38A, CDC7, RPL17, YJU2,
CLTC, RPL32, CHORDC1, SMG1, CFAP298, RPLP0, CDC23, RPL10A, TBCB, ARIH1, RFC2, EIF4A3, RPS16, PRPF19, LTO1, RPS3A, DHDDS, ANAPC11, EEF1A1, LRR1, SLU7, DDX49, INTS11, ATP6V1A, BRF2,
SCAP, NUDT21, SNAPC5, NDC80, RBM39, DDX41, TAMM41, TPX2, PSMD3, PSMD6, RPL27, TRNT1, H3C15, SNAPC1, RBM8A, DHX8, COG3, SDE2, CHMP2A, THOC1, BYSL, POLR2B, RFC3, CDT1, SRBD1,
DAD1, YKT6, RPL24, RPL31, ALG11, POLE2, XPO1, GPN2, PPWD1, FAM86B1, RBM22, MED8, SON, ALDOA, CLP1, NIP7, NXF1, RPS3, HAUS5, THAP1, SMC2, DTL, TUBB, COPB2, AIRIM,
HYOU1, PDCD2, MED19, KIF23, SEC13, ATP6V1G1, RPS6, PSMB5, HSPA9, LSM7, PFDN1, EIF3A, IK, RBBP6, ARMC7, RNMT, POLE, PAXBP1, YARS1, HNRNPC, UTP15, GGTLC2, TERF2, HINFP, NUP93,
TARS1, PMPCB, RRN3, ATP6V1F, RPN1, PRC1, SYF2, YPEL5, PRIM1, PRPF40A, SF1, RACGAP1, SNU13, RGPD6, POTEG, SNAPC3, POLR3H, SETD1A, FBL, UTP4, GINS3, UBE2M, RPS28, NSF, CCND1,
TUT1, VCP, CDC6, PCBP1, SASS6, CPSF4, CACTIN, RPL19, NUDC, COPA, PDRG1, RPN2, PFDN6, SF3B2, EIF3G, ORC6, POLR2E, MDN1, NUP85, CTCF, TRRAP, ECT2, WDR75, SBNO1, TUBGCP5,
COPS5, URI1, RUVBL2, LUC7L3, FGF10, ZNF407, GTF2B, CDCA5, DHX37, CRCP, CCT2, POLR2H, ARL2, PCBP2, PPP2R1A, SMN2, RAD21, PSMA4, CENPK, XRCC6, RPL35, RPS9, POP5, WBP11, FBXO5,
MTREX, SF3A3, RPS27A, NUTF2, H2BC11, CDC37, VMA22, RPL7A, CPSF1, NAPA, PSMD1, SAP18, BUD13, RFT1, RPL18, INCENP, CKAP5, RPL8, VPS41, PELO, PRPF3, INTS1, WDR77, RABGGTA, GCN1,
PPP1R2, ANAPC2, TONSL, RPS17, NELFA, SENP6, DCTN6, CEP192, TANGO6, POLR2K, SNW1, HAUS8, YRDC, HMGCR, PPP1R8, RPS8, PMF1, POLR1F, EIF1AD, SNRNP27, RPS19, TRIAP1, NUP88, TICRR, PSMC5,
KRTAP5-7, BIRC5, NFS1, INTS7, PRMT5, EFTUD2, SNAPC2, SART1, LSM3, MED6, GRB2, FIP1L1, PSMD4, MED17, NUP133, RCC1, TSPYL5, GUK1, GTF2A2, OSGEP, AKIRIN2, RPS15A, RSL24D1, GBF1, TNPO3,
TPR, MAK16, MFAP1, RBBP8, CNOT3, ARGLU1, HAMP, AGAP6, ZNF830, ATP6V0E1, WNK1, SNRPG, CLNS1A, CRNKL1, DCTN5, MCM2, PPP1R12A, INTS6, CIAO2B, ROMO1, RPL27A, EEF2KMT, INTS5, CWC22, SLC7A6OS,
SF3A2, EIF3E, NAA50, CHERP, EIF3B, PSMD2, QARS1, CPSF3, ANLN, TINF2, SOD1, BORA, DARS1, RIOK2, MVK, ZBTB11, CRKL, PDCD11, SPC25, HAUS4, PLA2G10, MARS1, LSM8, TAF1C, EIF3CL,
SMC3, PAF1, NELFB, DDX56, RBM17, EMC7, VPS28, GTF3A, RPL7, TRAPPC1, TSR1, TMED7, DNAJC9, KIN, MED26, TBCA, TRAPPC4, CTDP1, PC, RABGGTB, PSMC2, NPAT, FAM25G, CHAF1A, EIF4A1,
U2AF1, ST20, RPL17-C18orf32, SSU72, DYNC1H1, ABCG1, MOG, DYNC1I2, PSMB7, FOXD4, THOC3, MARCHF5, TAF5, RPL13, UPF1, ARHGEF7, NCBP1, NOL10, KLC2, STIL, EIF3D, HAUS6, ALG2, SMNDC1, CENATAC,
RMP64, CSNK2B, COPZ1, RPP21, EXOSC6, RPP40, RNPS1, STRN, NOP56, DHX33, STX5, BRD4, KRI1, RPLP2, USPL1, YARS2, IMP3, TTC27, TRAPPC3, RPL6, NUP153, NCAPG2, DDX42, NCAPD3, RPL15,
HSPD1, ZBTB35, NPIPA1, COPE, CUL1, USP36, SGO1, CCNH, SNRPD3, CHCHD1, ARCN1, CAPZB, SRP72, DNAAF10, HAUS3, RPS24, PYROXD1, TUBGCP4, HIRA, FMC1-LUC7L2, KCMF1, DDX24, PSMD12, UBTF, NOC3L,
OSBP, TLN1, SNIP1, CDK6, PSMG4, MCM6, XRN2, RPS12, BUD23, KANSL3, DNM2, RPL14, WARS1, SRP54, RPL5, RPS27, ATF4, AFG2B, POLR1A, TMED8, ATP2A2, NSMCE3, EIF2B3, MCM3, MCM5,
PPIA, CPSF6, RAB6A, EP400, PSMB2, ZMAT5, VMA12, ERH, DTYMK, ELP5, STX4, GINS4, U2SURP, RBM48, RBM42, MAT2A, GRPEL1, CEP131, RANBP2, HARS1, GGPS1, UBAP1, CCNB1, ISCU, TGS1,
CIAPIN1, VPS13D, VARS1, TAF7, WDR74, TOMM22, RPS14, H2BC6, NUF2, ACTR2, VPS51, PIK3C3, TIMM10, TSEN2, NIFK, KRABD5, GSTT2B, NOB1, PPARGC1B, USP8, HEATR1, CHD4, PHB1, ZNG1B, PSMA2,
ZNF207, CFD, SMG6, POLR2F, AURKA, RAE1, FAM86C1P, THOC7, GPS1, RBAK-RBAKDN, ISY1, SSRP1, CENPT, TOPBP1, RPS18, CCDC174, EIF2B4, EIF6, GTF2F2, TAF8, TTI2, GTF3C1, ILF3, RPLP1, DCLRE1B,
SYMPK, MIS18BP1, RPSA, RAD51, SEM1, RPS2, KAT8, OR7D4, RRS1, ZC3H8, IARS1, LONP1, MRPL49, WDR5, URB1, NFYC, ALG14, GOLGA6A, NVL, OIP5, VPS54, C19orf53, UFD1, DCTN3, TSG101,
PMPCA, SNRPC, SIN3A, UBR4, PSMG3, AHCTF1, H2BC13, VPS4A, TTC1, UTP3, ACTR8, NUMA1, ACTL6A, RPL37A, RIOK1, HSPE1-MOB4, UTP20, RSL1D1, JAZF1, GOLGA6L1, LSG1, RPL36, SART3, RPL23A, PPP1CA,
NPIPB6, RIC1, BANF1, PABPN1, OR1J1, WDR46, MYH9, CIAO1, LAMTOR4, GNL2, ZNF442, IARS2, CDK9, WDR1, SNRNP70, METAP2, GLE1, AK6, EIF4E, PRPF6, CCDC86, LRRC37A3, AURKB, SCFD1, NUBP1,
DDX47, RPAP2, SRPRA, ELL, RPA3, GTF2E1, RAD9A, UPF2, NDC1, CHKA, TOMM40, TUBG1, MARS2, COG4, FADD, WDHD1, PPP1R10, MCL1, ELP3, MKNK1, PLK4, MCM4, H2AC12, RPS25, NOL6,
EPN3, BCLAF1, ACTR1A, POLR2G, AQR, PELP1, SRSF11, RPP30, RANGAP1, NRDE2, CMIP, EFL1, ICE1, ZNF382, ELP6, UBE2H, CNOT9, INTS12, EMC4, EWSR1, YPEL1, PAM16, YJU2B, CENPN, KRTAP5-9,
NOL7, CDC40, CCT8, CDAN1, MRPL21, COG7, UBR5, GOLGA8K, NOP14, EBNA1BP2, E2F6, H3C13, TMEM258, TOP3A, VMP1, TUBGCP3, DDX11, IFT70A, NOP2, ZNF763, DDX23, IMP4, MED4, UBC, H2AC20,
RPS5, AFG2A, PTAR1, PSMD13, PSMC6, DLG1, ZNF14, CCT5, BRF1, NUP54, TERF1, PPM1E, PSMD8, MAD2L2, RPL26, PHB2, PSMB1, PHAX, COPS8, USP10, MANF, MEPCE, HNRNPU, GGT1, RBMXL1,
NBPF11, TPP2, PTPA, NOP16, SUGP1, NOTCH2NLA, DENR, RBM14, ELOA3BP, TRAPPC11, NCAPD2, PWP2, XPO5, SPCS2, DDX27, ANAPC5, EFR3A, RPP14, IPO9, UBE2D3, EXOSC4, VIRMA, SLC35B1, DDOST, DDX18,
PSMC3, NAA15, NUDT4, TUBB8, NOC4L, SNAPC4, MED28, AFG3L2, ABHD11, XRCC3, ORC1, NPLOC4, PDCD7, BRMS1, NLE1, DDX20, MCM3AP, VPS4B, DHX9, EPRS1, BUB1, FCF1, TM7SF2, ABCF1, EIF2B5,
SMG5, GJA3, ALG1L1P, ZNF559, NRF1, PPA1, POLA2, ASB4, CENPA, ATP5MF, BARD1, LYRM4, SLC7A5, CPSF2, CWC27, PPIL1, COG1, RTF1, FNTB, TMX2, MED20, WDR18, COPS2, MED29, GTPBP4,
SRRT, PPP6C, CCDC59, EIF2B2, DDX10, PLRG1, SEH1L, POLR3E, CARS1, MYO1H, CYP2A13, RPL38, WDR3, SRP19, BANP, SLC35B2, NOP58, RAD51D, ESS2, POLR3D, CNOT1, SPOUT1, CDK11A, HDAC3, RIMBP3B,
TADA3, PITPNM1, BRCA2, TP63, GNL3, MRPL33, MST1, MED1, GALP, ALG1, EXOSC8, OLFML3, PSMD11, OR2M3, PYM1, TRAPPC5, PPP2CA, CTNNBL1, PI4KA, SAE1, SOCS3, SPDL1, H2AZ1, CCNL1, TICAM2,
COPS3, H2AC4, SNX32, BMS1, DDX55, PSME1, ABCE1, ESF1, STARD7, NEDD8, NUP160, EIF3I, ANAPC1, NUP155, SACM1L, DPH3, BOP1, OR2A1, ATP6V1E1, EAF1, HGS, WDR26, UBE2N, KTI12, INTS2,
SRSF1, HMGCS1, EEF1B2, ANKRD36, CDIPT, CENPC, POLD1, MAP3K11, CSTF3, ARGFX, MTOR, CSTF1, OR11H1, SRRM2, RNF168, EIF3M, EXOSC2, SETDB1, UQCRH, CENPE, POP7, UBA2, COPS4, BCAR1, LETM1,
RBM33, TUBGCP6, DR1, EPOP, ELP1, SNRNP35, ILF2, DPM2, ANKRD20A2P, ZNF317, NBPF15, SNRPB2, PRRC2A, CHMP7, TMED2, IFITM3, CDC73, MOCS3, RELA, GAPDH, LENG8, CBX1, MRPL27, EIF3H, MPHOSPH10,
DHX16, TUBA1C, ATP6V1H, NBPF3, TRAF2, NKAPD1, SCD, ECD, OR2T3, VPS18, WDR70, RHOQ, ZNG1C, BCAS2, KDM2A, OR7A10, NSA2, SRF, ZNF74, CDC42, MRPS21, MED18, DDX19A, YAP1, TSEN54,
CWF19L2, NRBP1, CENPH, MTPAP, GTF3C2, TBC1D3B, CAP1, MYBBP1A, UFM1, NMD3, MIEN1, PAK1IP1, SUPV3L1, CUL2, SYT12, SKA3, TMEM184A, RPS15, WDR25, MYEOV, TIPIN, DNM1, NSMCE1, UBE2L3, POLR3F,
NMT1, H2AC13, ZDHHC24, TRAIP, AAMP, H2BC4, MED9, MCMBP, PRODH, GSTP1, MARK2, NPAS4, STAT5A, MRPS5, SRRM1, PGD, PHF12, PREB, PROCA1, IGSF5, NOM1, EXOSC3, KRTAP4-2, FAM32A, TTK,
CLPB, RRP15, CTU2, OR1D2, ZNF236, RASL10A, DCTN2, OR4F4, NHLRC2, LINC03124, HYPK, SPCS3, FPGT-TNNI3K, MRPL10, WDR55, REV3L, ZC3H18, 729574, GTF2A1, NUP62, FOXM1, MBTPS1, MED22, H2BC14, RBM4,
CXXC1, NFYA, RHOD, EMC1, HNRNPUL2, PPP1R11, GOSR2, CDC25B, MRPL45, MRPS23, SAP130, PPP4R2, LAMTOR2, RIMBP3, LTBP3, FOXL2, CHMP5, UTP18, MED7, PRPF4, NUP107, EXOSC10, KRT10, DDX54, QRICH1,
SDF2L1, PSMC1, CDK2, RPL41, SPATA31A6, SEC63, NASP, STRIP1, ELAC2, BBS1, SRCAP, ZNF492, HMGN2, SGPP1, POLD2, ZNF676, TAF1D, DMAP1, BDP1, SRFBP1, COG6, AHCY, RBM19, EGLN1, ACSL3,
SLC2A1, TAF12, SCYL1, NIPSNAP1, SHQ1, OR1E2, BRIX1, KAT5, TOMM20, AQP7, POP1, CSE1L, CCDC85B, KRTAP10-9, ZNF468, RPL7L1, NPB, KANSL2, PPP1R7, PRELID3B, SF3B6, KRR1, WDR24, ANAPC15, HECTD1,
XTBD1, SRPRB, TTI1, DERL2, RRP12, H2BC18, ZFP90, MRPL53, PABIR1, OPN4, DPF2, MKRN1, ZNF506, CCL3L3, ZNF254, JMJD6, SEC16A, RNASEH2C, YAE1, METTL16, ZFP69B, CCT6A, PKM, NPIPA5, NPIPB5,
MEAF6, THOC5, NOP9, POLR3C, ATP5F1B, RBX1, SDHD, ASF1B, SGF29, TTF2, CMTR1, NUP214, ACD, NFYB, SOX15, FRG2, H2BC10, ATP5MG, CERCAM, KRTAP4-7, PGS1, RAD17, NOP53, PDCD5, NHP2,
NCAPH, TRIM49C, SKA1, GPRIN2, UBQLN4, MRPL35, CCS, NOL9, LIN54, PDAP1, INS, PPIL4, USP19, TMSB10, ITGB1, OVGP1, BRAT1, VPS52, MTRNR2L8, MAP4K2, GPR61, H2AC14, ANKRD18A, SNF8, RAD52,
MED10, PRPF18, COG5, SNRNP40, CHCHD4, PNPT1, HNRNPR, ARFRP1, HAO2, LRRC37B, RBM28, MSTO1, GAS2L2, GYS1, PPP4C, XYLT2, PTPRF, SYVN1, STIMATE-MUSTN1, CHCHD2, H3-3A, RPF1, MINDY2, ZFC3H1, RTTN,
TARDBP, RBBP5, COG2, FNTA, WDR83OS, PHKG1, PTK2, SMARCB1, NUP35, POLR1E, ZFP36L1, H2AC8, PFN1, TNNT2, MRGBP, RSAD1, YY1, HOMER3, H2AC18, RAB7A, ZMYND8, SIPA1, POLR1H, PPM1J, RPE,
PRMT1, NCAPH2, CYC1, EHBP1L1, ENO1, BIRC2, DDX46, CEP43, METTL17, ZNRD2, PEX26, IRS2, TGIF2-RAB5IF, ARPC4, HIC2, ZNF253, IPO7, LSM6, DYNC1LI2, ZNF629, SERBP1, ZNF217, BRK1, CDH24, SMG7,
RCL1, NFKBIE, KCNA10, NDUFS5, ANO1, GOT2, PDE4DIP, PPY, DDX59, PPIL2, GFER, MAP1LC3A, ATP5ME, OR10Z1, HJURP, LCE1C, RCOR2, MED21, UTP11, PCID2, VPS37A, NOP10, C3orf38, RFC1, TRPV3,
NCKAP1, TSSK3, OR5K2, GTF2E2, NAA40, PPAN, DPM3, RBM5, DPM1, MYO18A, GTF2H1, RAB1B, CHMP1A, EIF3F, PKHD1, ZNF574, DNAJA3, BSCL2, DDX51, RBBP4, MRPL14, WDR54, CHMP3, MNAT1, SPTSSA,
SURF6, CEPT1, EXOC4, DHX36, ARMC6, EXOSC7, NAGLU, CDC26, ANKRD11, ARF4, TIMM44, EXOSC9, PALM2AKAP2, RNF40, POLR1B, DHRS7B, GET3, VOPP1, PSG8, SUPT16H, UXS1, CHMP4B, PSMG1, AGAP5, SPDYC,
TXNRD1, PALB2, RRP7A, DPPA5
